# SIM1

Organism: Homo sapiens
Source: Harmonizome dataset CM4AI KOLF21J CRISPRi Gene Perturbation Atlas
Set type: gene perturbation
Association: gene-gene perturbation associations by differential expression of gene A following perturbation of gene B
Measurement: gene expression by RNA-seq

single-minded family bHLH transcription factor 1. SIM1 and SIM2 genes are Drosophila single-minded (sim) gene homologs. SIM1 transcript was detected only in fetal kidney out of various adult and fetal tissues tested. Since the sim gene plays an important role in Drosophila development and has peak levels of expression during the period of neurogenesis,it was proposed that the human SIM gene is a candidate for involvement in certain dysmorphic features (particularly the facial and skull characteristics), abnormalities of brain development, and/or mental retardation of Down syndrome. [provided by RefSeq, Jul 2008] (NCBI Entrez Gene Database, 6492)

Increased expression (236):
UPK3A, CORT, UCP3, CSMD3, ADH1A, HCRTR2, RBM4, SLC39A4, SERF1A, NRROS, PTGER4, CCL5, SH2D6, OR10A3, SLC6A4, ZNF503, CD19, MUC1, UGT1A8, ZNF467, OR2B6, CNTNAP4, PNMA5, AZGP1, ARRDC2,
ACTL7A, ACVRL1, LVRN, TDO2, NPB, ACRBP, WAS, BTBD19, FLT4, WFDC13, ACADL, CD34, RPH3A, SPACA3, CHRNB3, S100A5, LGR6, HBZ, MANEAL, B3GNT8, MPL, MYO16, VCX, RSPH1, KLLN,
DCST1, CFHR4, ZC3H11C, SQOR, SPATS1, TMOD4, CCER2, SPIC, FIMP1, PKD2L1, FOXN4, CEACAM8, BATF3, PNMA8B, ANGPTL8, CCN3, CIMIP7, ANKRD42-DT, DUSP13B, SPAAR, CFAP299, ITPRID1, DUSP29, CPLANE2, TRARG1,
GK3, FOXC2, SMTNL1, UGT2B4, DRC5, PCDHB11, HDC, ATP13A4, PLCXD3, FAM153A, MEP1B, MS4A6E, GPR4, TSSK4, ITK, CLIP4, C3orf80, SYT15, PRG4, COX8C, SAMD11, PTH, MTMR11, NPFF, C1QTNF9,
NHLRC1, IL6, FOXL1, MAMDC4, CDH22, QRFP, AKR7A3, LHX5, KLF2, IP6K3, GOLGA6A, SPATA4, NOX1, CLEC1A, HMGB4, GRK1, KCNS1, LOXHD1, S100Z, QNG1, CTAGE9, ANKRD61, ANKRD63, MEFV, KCNA7,
SIGLEC11, ASTL, SPEF1, DMRT2, ABCB1, SCNN1D, FGR, ITGB7, PROK2, CDH17, PATE4, TBXA2R, DRD5, ISLR, CHI3L2, COL17A1, PPP1R14D, PDZRN4, TP63, LLPH, OTC, SLITRK1, CFI, MT1M, CDH19,
SEMA7A, PSORS1C2, DMRTB1, EPO, NUTM2F, ATP6V0D2, TMPRSS12, TGM5, SLC36A3, POPDC2, CEACAM20, CLNK, SOX30, KCNK15, GLRA1, SLX1A, EVI2A, AZIN2, FAM151A, KCNA1, ESAM, ADAP1, NYX, EBF2, RGS11,
EDN3, KRT17, KRT13, ELANE, SYTL4, TSPAN32, CHRFAM7A, ADRA2A, SLC19A3, IRF9, RGPD6, PRKD2, RBM42, ALG1L2, PRKAB2, ARHGAP28, C1QTNF6, MALSU1, LEO1, ZNF445, NAA20, LRATD2, TESC, RAB2A, LOC122526780,
RNF19A, C1orf53, ENKUR, DUSP28, LTBP2, NALCN, ALOX12B, TUBA4B, UBE3B, SAMD4B, NUMB, SLC49A4, TFPI, ISOC1, ACTG1, MSH5, CREB3L1, MAP3K10, RPS3, ZNF550, SCCPDH, BMP6, CDC37, PRDX1, KGD4,
CGREF1, THYN1, IP6K2, ANKRD35, KIDINS220, CALM1, C5orf22, GPX8, ESYT3, UQCRH, EEF1A1

Decreased expression (92):
MESP2 ELMOD1 NPIPB7 PODNL1 RGS22 CHRNB2 TSNAXIP1 CDK3 COL6A3 CDX4 SCRG1 H4C11 CFAP54 EGFLAM SH2D4B CIART SOX10 NME5 SCN3B DAGLA SLC44A4 TMEM190 CCDC196 MUC16 HYPK
TTLL2 UMPS MAPT ZNF555 NECAB1 PEX26 NDUFA11 C14orf39 DDAH1 NIP7 LMO4 PFDN4 ZFP2 VDR RAB6B C2orf76 RNF103 TSTD1 GPKOW HSDL2 BICDL1 MAGEE1 CHRNA3 NPY5R SBK2
ACTL6B ISG20 HTR1A DCDC2 KIRREL1 CDH1 MED15 GJB7 DCTN5 SCN1B CLCN2 DOK3 PCF11 MALT1 STK26 H4C8 PTGES3 B3GALT5 DESI1 SLC9B1 ZNF177 PANO1 TM7SF3 DLEU7 TRPM3
CDCA8 TBC1D22A RPIA XRCC5 UBLCP1 RNGTT E2F3 FRRS1L DIS3L ATP2A2 ZNF248 RASSF3 NUDT4 TMEM54 NTAN1 MKRN2OS EIF4ENIF1
